Organism: Homo sapiens
Source: CM4AI KOLF21J CRISPRi Gene Perturbation Atlas, Harmonizome

Up-regulated genes (256):
ABCA13, ABI3BP, ACVR1, ADAM20, ADGRE3, ADH1A, ADPRHL1, ADRB2, ALDH1A2, ALDH1L1, ALKAL1, ALPG, ANKRD30A, ANKRD45, APBB1IP, APOBEC4, APOH, ARLN, ARMC7, ASAH2, ASCL3, ASCL5, ATOH1, ATOH8, ATP1A4,
ATP6V1E1, AZIN2, BAIAP3, BATF3, BBS5, BFSP2, BMP8A, BRME1, BTK, C11orf87, C2orf78, C3orf22, C8B, CA1, CACNG1, CACNG3, CACUL1, CALD1, CAMK2B, CAPN3, CATIP, CBLN3, CCDC198, CDHR1, CDSN,
CEACAM8, CFAP107, CFAP97D2, CFC1, CHRNA10, CIROZ, CLEC3A, CLEC6A, CLXN, CNTD1, CNTN3, CNTNAP4, COX6B1, COX7A1, CSMD3, CSRNP1, CTF1, CTXND1, CXorf65, CYP27B1, CYP2A13, DCAF4L1, DEFB135, DES, DHRS3,
DIRAS2, DNAI7, DNAJC12, DNASE1, DRD1, DRP2, DSG3, DSPP, DUSP29, DYNLRB2, DYRK3, EGFL6, EIF4E1B, EML6, ENTPD8, EPOR, ERICH6B, ETV2, FAM131C, FAM167A, FCRL2, FCRLB, FERMT3, FUT6, GABRR2,
GJB5, GNGT1, GOLGA6D, GOLGA6L4, GPR135, GPR37L1, GRAP2, GRM2, GRXCR2, GYPB, HBA2, HEATR9, HGD, HSPB2, HSPB3, HSPB6, IFRD1, IGFL3, IL16, IMPG1, IRF3, ISL1, ITGAM, IZUMO4, JDP2,
KCNC4, KCNK2, KCNK3, KCNK9, KIFC1, LIX1, LOXHD1, LRRC32, LTB, LTBP2, MB, MC1R, MEOX1, METTL8, MFSD6L, MMP13, MMP28, MPP4, MRPL17, MRPL43, MS4A15, MUC6, MYO1D, NAT16, NAT2,
NHSL3, NOS2, NUB1, NUPR1, OR10A6, OR14A16, OR2A7, OR6C4, OSR2, OTOGL, PADI3, PAPOLB, PAX8, PCDH20, PCDHA13, PCDHB15, PCDHGB5, PDE1B, PDZD11, PFN4, PGBD4, PGR, PHLDB1, PITPNM1, PITX3,
PLA2G10, PLCH2, PNLIPRP2, POU3F2, POU4F1, PPP1R2C, PPP1R42, PPP2R3B, PRCD, PRPF31, PRPF38B, PRPH2, PRSS51, PSCA, PSG3, PTGER2, PTPRC, RELT, RRAD, RSAD2, RSPO3, S100G, SCT, SDHAF4, SDSL,
SEMA3B, SEPTIN12, SERF1A, SH3TC2, SLC13A5, SLC1A2, SLC25A34, SLC26A8, SLC45A2, SLC6A9, SLC7A11, SLC9B1, SMAD6, SMC1B, SMIM47, SMIM7, SNAPIN, SNTN, SOST, SPAG6, SPAM1, SPATA31A6, SPEGNB, SPINK4, SPMIP10,
SRL, STT3A, TAF7L, TBATA, TDP2, TFAP2A, THBS2, TIMD4, TLR6, TMC3, TMEM100, TMEM121, TMEM132D, TMEM255A, TMPRSS11F, TMPRSS15, TMPRSS6, TNR, TRPV5, TRUB2, TSLP, TTLL2, UBE2E2, VCX3B, VIT,
VWA3A, WAS, XIRP2, ZAR1L, ZNF471, ZNF575

Silenced gene: ATP1B3
